Organism: Homo sapiens
Source: Enrichr library LINCS L1000 Chem Pert
Set type: genes differentially expressed after treatment with a drug or compound
Resource: https://clue.io/

Up-regulated or higher (61):
CRY2, CXCL11, CCL25, APOE, ZNF451, ETV2, APOBR, CRIM1, MEAK7, GRIK1, ADH5, CDH3, CBLL1, EPOR, C5, RETREG2, CEP76, CLEC1B, ESM1, EPAS1, UNC93B1, EFCAB11, CHRNG, EI24, GULP1,
CCND1, NOSIP, ATP6V0A1, HSD17B11, GCLC, PPP1R14B, CPD, CLEC4A, HFE, KIF5C, FBXO11, ENTREP3, PPARG, SLC27A3, BTF3P11, CAPN9, CD80, EIF1AX, ALDH9A1, FBXO9, MAIP1, ILK, DUSP22, CCL18, CRTC3,
ASRGL1, CASP10, ALDOA, C2CD5, COPS7A, BET1, CAPN10, DYNC1LI2, RELB, AK2, DENR

Down-regulated or lower (42):
CIB2 TSR3 BAHD1 HLA-DMA SLC5A6 CHI3L1 ALAD RMC1 COX5B B4GALT7 WDR26 GABRG2 TOR1A LPGAT1 CD86 STAT5B ALDH3A2 QTMAN TACC2 BCAR3 ADGRB1 TXNL4B LMX1B EED AGXT
RAB11FIP2 DPY19L2P2 CDK16 HTATSF1 SLC37A4 ADGRE3 ARF1 GYPB H2AC6 HMGCS1 DDX27 COBLL1 TSPAN4 EIF4EBP1 LINC01565 PAFAH1B3 GUCY1A2

Gene set: CPC004 PC3 24H-rosuvastatin calcium-10.0
